Gene set: Cortisone-206 mg/kg in CMC-Rat-Kidney-3d
Species: Rattus norvegicus
Database: Enrichr library DrugMatrix
Set type: genes differentially expressed in rat or human cells and tissues after a compound
Resource: https://ntp.niehs.nih.gov/drugmatrix/

Up-regulated or higher (286):
Dcn, Ldhb, Osgin1, Tmem50a, Mrfap1, Slc7a12, Slco4a1, Ldha, Pck1, Canx, Mrpl41, Adprs, Sf3b2, Pcbp1, Tacstd2, Wdr1, Abcb10, Ggh, Nus1, Rnpep, Comt, Atp5f1c, Spon1, Zfp36l1, Slc25a30,
Dynll1, Plau, Pgcka1, Sypl1, Rbpms2, S100a4, Lrpap1, Fbln5, Fam91a1, Adamts1, Ldhd, Uqcrh, Crb3, Ccdc47, Pdia3, Tmem9b, Tardbp, Ppp2cb, Hao2, Ube2b, Arl2bp, Rps11, Gars1, Arl1, Rps8,
Uso1, Nr1d2, Hnrnpm, Cltrn, Pyroxd2, Mat2b, Atp5f1d, Tcp1, Nupr1, Cxxc5, Sostdc1, Cisd1, S100a1, Serp1, Thada, C13h1orf116, L1cam, Fbxo9, Ssr2, Wbp2, Rbm10, Cryab, Kctd6, Syvn1, Atp5mc3,
Gdi2, Coa5, C1qbp, Snx2, Pgap6, Rnasek, Park7, Il33, Dnajc8, Ddx6, Ndufa3, Cdk11bl1, Zfand6, Fat1, Emcn, Pacc1, HIAT1, Dync1li2, Slc4a11, Ctsl, Vdac3, Anapc5, Galm, Phb2, Atp6v1a,
Plod2, Swi5, Hk1, Slc6a12, Ubqln1, Aldh6a1, Ptger3, Gabarap, Adi1, Eef1b2, Bkgd, Rere, Pole4, Capn1, Hnrnpf, Puf60, Smagp, Akr1b15, Hspa4, Pecr, Pkp4, Isyna1, Rab29, Bnip3l, Clcnka,
Acsl4, Hddc3, Adss2, Mal2, Tspan3, Uap1l1, Ubl3, Anxa5, Larp4b, Glul, C18h18orf32, Dync1i2, Acss2, Gsta3, Bpnt1, Rbbp7, Src, Clp1, Ca2, Sat2, Bex3, Pah, Nudt4, Bcap31, Tns1,
Tspan8, Mecom, Emc2, Tpm4, LOC103690178, Eif5, Arf4, Chordc1, Ankrd13c, Ddx50, LOC302085, Rbm39, Cpne3, Hibadh, Palm2akap2, Vegfa, Gtf2h5, Nfib, Ndufb11, Dusp7, Atp5f1a, Septin4, Dusp2, Mpp1, Tmem50b,
Aadat, Nnt, Sytl2, Rrp7a, Wdr13, Cr1l, Bckdhb, Ncbp1, Gclm, Mdh1, Vamp2, Slc40a1, Ephx2, Cxcl12, LOC685548, Dpp7, Gclc, Rnf5, Tsen34, Itm2c, Fbxw11, Anp32e, Ccni, Ciao2b, Sod1,
Tm9sf2, Hmgn1, Sdcbp, Cycs, S100a16, Arid2, Clta, Lyplal1, Cert1, Psmd4, Hsbp1, Hexa, Gatm, Cdkn1c, Aqp4, Cltc, Akr1a1, Uqcrc2, Lrp2, Spp1, Lmbrd1, Wsb2, Akr1b1, Epcam, Cdh1,
Cx3cl1, Slc30a9, Sdf2l1, Trappc1, Slc35b3, Cd99l2, Tle2, Psat1, Plpp3, Calm3, Hspa8, Pttg1ip, Hspa5, Akr7a3, LOC690109, Ethe1, Magt1, Fbxo7, Cyp4a8, Hnmt, Scp2, Osbpl9, Sult1c2a, Sdhd, Tmod3,
Rps3a, Shb, Sumo3, Nptn, Manf, Manba, Tff3, Commd8, Stard7, Sec11a, Cstb, Wdr83os, Ankrd46, Hnrnpk, Snw1, Ube2f, Glyatl2, Jak3, Atp6ap2, Umod, Gnb1, Snx3, Grn, Ddx27, Cdc42,
Apoe, Cryz, Atp1b1, Dst, Pgam1, Atp6v1c1, Skap2, Rraga, Wls, Ltv1, Selenop

Down-regulated or lower (314):
Abat, Acadl, Acadm, Acads, Acadvl, Acox1, Acy1, Adora3, Agxt2, Ahcy, Aifm1, Ak4, Alas2, Amacr, Anpep, Apoo, Aspa, Aspg, Atp5mc1, Atp5mf, Atp5pb, Atp5po, Bmal1, Bri3, Bsg,
Btbd2, Btg2, C10h5orf15, C13h1orf115, C1h11orf58, C1qa, C1qb, C1qc, Cbs, Ccl6, Ccn2, Ccng1, Cd74, Cdkn2c, Ces1e, Cfl1, Chchd3, Chd1l, Chkb, Chmp5, Chpt1, Clic4, Clk4, Clpx, Cmbl,
Cnpy3, Col4a1, Cotl1, Cox19, Cox5a, Cox7a2l, Cox7b, Cpeb4, Cpq, Cpt1a, Csrp1, Ctbp1, Ctsd, Ctsh, Ctss, Cuta, Dapk1, Dars1, Dcxr, Ddc, Decr1, Defb1, Dek, Depp1, Dgkg,
Dhtkd1, Dnpep, Dpp4, Dstn, Echdc2, Echs1, Eef2, Egf, Eif4a1, Eif4g2, Eln, Enpep, Entpd4, Ephx1, Esd, Espn, Etnk1, Fahd1, Fbp1, Fcgr3a, Fhl1, Fkbp1a, Fkbp5, Flna, Fn3k,
Fos, Fxyd2, Fyttd1, G6pc1, Gadd45a, Galnt11, Gamt, Gc, Ghdc, Gldc, Glod5, Gng13, Gnmt, Golga7, Gpbp1, Gpm6a, Gpx3, Grhpr, Grpel1, Gsta2, Gstm1, Gstp1, Gstt3, H1f0, Haao,
Hacl1, Hadh, Hdac6, Hdip1, Hmga2, Hoga1, Hopx, Hrg, Iah1, Ibsp, Id2, Igfbp5, Ikzf5, Inhbe, Inmt, Ipmk, Irak1, Irf2bpl, Jun, Kank1, Kcna2, Khk, Kiaa1191, Pnp, Kmt2b,
Lactb2, Lage3, Lamp1, Lamtor1, Lmcd1, Ltap1, Lyz2, Macroh2a1, Mdh2, Mgat3, Mgat4b, Mgp, Micos10, Mmp2, Mpdu1, Mpst, Mrpl16, Mrpl28, Msrb1, Myh9, Nat8f3, Ndfip1, Ndrg1, Ndufa5, Ndufb5,
Ndufs7, Nedd4l, Nedd8, Nek7, Nfe2l2, Nherf1, Ninj1, Nlgn2, Nme2, Nr0b2, Odc1, Ostf1, Oxa1l, Pabir1, Pbld1, Pccb, Per1, Pgk1, Pi4ka, Pitpnb, Pklr, Plbd2, Plekhb2, Plpbp, Pnpla2,
Pnrc1, Popdc2, Prdx1, Prdx2, Prkra, Prodh1, Prodh2, Prph, Prxl2b, Psma6, Psmb7, Psmd2, Psph, PTHR1, Pum2, Pxmp4, Pxylp1, Rab17, Rac1, Rack1, Rbis, Rbp1, Reck, Ren, Rfx7,
RGD1561181, RGD1564906, RGD1565157, Rhoa, Rin2, Rnf19a, Rnh1, Rpl10a, Rpl12, Rpl23, Rpl32, Rpl35a, Rpl6, Rps10, Rps15, Rps17, Rps20, Rps6, RT1-Da, Sae1, Samm50, Sars1, Scnm1, Selenbp1, Sephs1,
Sephs2, Sgta, Shmt2, Slc16a1, Slc17a5, Slc19a1, Slc22a12, Slc22a18, Slc25a25, Slc25a3, Slc37a4, Slc38a3, Slc45a3, Slc7a7, Slco1a1, Slco1a8, Slpi, Smad5, Spp2, Stard10, Stmn1, Stmp1, Sult1a1, Tacr1, Tagln2,
Taldo1, Tbca, Tbce, Tgm2, Tgoln2, Timm13, Tmed2, Tmed7, Tmem223, Tmem252, Tmem51, Tmlhe, Tnfsf12, Tpt1, Trak1, Trappc2, Trappc2l, Trim28, Tsc22d1, Tsc22d3, Tsku, Tst, Tuba1b, Tubb4b, Tubb5,
Txn1, Txndc15, Tyrobp, Ube2j2, Ubxn6, UGT1A6, Urod, Use1, Vdac2, Vps51, Yipf1, Yme1l1, Ywhah, Zfp36
